Organism: Homo sapiens
Source: Harmonizome dataset Carcinogenome Chemical Perturbation Carcinogenicity Signatures
Set type: small molecule perturbation
Association: gene-small molecule perturbation associations by differential expression of gene following small molecule perturbation
Measurement: gene expression by L1000 assay

Increased expression (31):
NUDT9 MLLT11 STIMATE ST3GAL5 INPP4B SMIM40 CXCR4 ABCC5 UBQLN2 ADO NOL3 LCN2 TBP KLHL9 PEX11A TIAM1 KIF5C FPGS VGLL4 GATA3 CHN1 SLC25A32 CCNA1 OBI1 CCDC85B
DRAP1 PAQR3 SCARA3 TEFM CYCS TCN1

Decreased expression (38):
DNM1L, IARS2, CCNB2, GDF15, NGRN, DNAJA3, UGDH, HSPB1, GNAS, HSD17B11, MRPS2, LSM5, CCNB1, OXA1L, SLC7A5, YARS2, FGFR4, PCNA, RALA, ZMIZ1, NSMAF, TTC17, NDUFB1, B2M, RBX1,
EGF, SNRPE, GNG11, LILRA4, FGF18, EPHA5, SLC7A2, AVL9, PDHX, USP6, YTHDF3, FKBP3, TNMD

Gene set: CRCGN012_HEPG2_24H:K15
a-1,2,3,4,5,6-hexachlorocyclohexane 10.1 um perturbation at 24 h in HEPG2 (Carcinogenome)
